Gene list: BRD-K32301393
Species: Homo sapiens
Database: Harmonizome dataset LINCS L1000 CMAP Chemical Perturbation Consensus Signatures
Set type: small molecule perturbation
Association: gene-small molecule associations by differential expression of gene following small molecule perturbation
Measurement: gene expression by L1000 assay

Decreased expression (1):
- GAPDH (glyceraldehyde-3-phosphate dehydrogenase)
